# LJP007 HCC515 24H-dasatinib-0.12

Organism: Homo sapiens
Source: Enrichr library LINCS L1000 Chem Pert
Set type: genes differentially expressed after treatment with a drug or compound
Resource: https://clue.io/

Up-regulated or higher (57):
WFDC2, GLOD4, CP, LCN2, GATM, CAPN1, MAOB, TBC1D9, CALB1, CTSC, MAGED2, SCNN1A, WDTC1, IQGAP2, CFI, AKR1C3, DNAJC12, PARP2, NEAT1, BPIFA1, PLXNC1, SLC3A1, CAV1, ATP2B1, SYNE2,
ADAMDEC1, CASP7, TCN1, SERPINE2, CLEC2B, MUC1, CA12, OSMR, AKR1C1, NAT1, EPHX1, ALDH1A1, CPD, DEFB1, GSTA1, MAN1A1, FLRT2, LAPTM4B, PROS1, RIPOR2, SPINK1, TMT1A, ADAM28, SLPI, ADAM10,
FUCA1, TXNIP, PIK3R1, AKR1B10, SPP1, AKR1C2, JCHAIN

Down-regulated or lower (36):
- CHIC2 (cysteine rich hydrophobic domain 2)
- STX1A (syntaxin 1A)
- TM4SF1 (transmembrane 4 L six family member 1)
- POSTN (periostin)
- RPS4Y1 (ribosomal protein S4 Y-linked 1)
- EFEMP1 (EGF-like fibulin extracellular matrix protein 1)
- PRSS3 (serine protease 3)
- NEBL (nebulette)
- FOSL1 (FOS like 1, AP-1 transcription factor subunit)
- DSP (desmoplakin)
- TGFBI (transforming growth factor beta induced)
- PHLDA2 (pleckstrin homology like domain family A member 2)
- CXCL10 (C-X-C motif chemokine ligand 10)
- PALLD (palladin, cytoskeletal associated protein)
- SOX9 (SRY-box transcription factor 9)
- MYBPC1 (myosin binding protein C1)
- SPRY2 (sprouty RTK signaling antagonist 2)
- HK1 (hexokinase 1)
- LGALS1 (galectin 1)
- ALDH1A2 (aldehyde dehydrogenase 1 family member A2)
- SLCO4A1 (solute carrier organic anion transporter family member 4A1)
- LPAR1 (lysophosphatidic acid receptor 1)
- AXL (AXL receptor tyrosine kinase)
- LIMCH1 (LIM and calponin homology domains 1)
- COL5A2 (collagen type V alpha 2 chain)
- SYNJ2 (synaptojanin 2)
- GDF15 (growth differentiation factor 15)
- FABP5 (fatty acid binding protein 5)
- MICAL2 (microtubule associated monooxygenase, calponin and LIM domain containing 2)
- MYOF (myoferlin)
- MELK (maternal embryonic leucine zipper kinase)
- PDLIM1 (PDZ and LIM domain 1)
- TPM1 (tropomyosin 1)
- NFIB (nuclear factor I B)
- MGP (matrix Gla protein)
- HILPDA (hypoxia inducible lipid droplet associated)
